CPC014 A375 6H-hy-10044-10.0
Homo sapiens, Enrichr library LINCS L1000 Chem Pert

Set type: genes differentially expressed after treatment with a drug or compound
Resource: https://clue.io/

Up-regulated or higher (32):
DHRS12, PPIL2, CDC40, GUF1, PSMA7, CHN2, PTPRF, RASGRP2, ASIC2, ZZZ3, RAB5A, CCDC40, CCND2, ATP2B1, B4GALT7, GUCY1B1, CD3E, ZZEF1, ACHE, PRDM16, AK2, ATP2A3, ALDH4A1, ARFGAP1, GUCY1B2,
KRT10, GNAI3, KAT8, ANGPT2, CTF1, SMC1A, BCL7A

Down-regulated or lower (50):
ABCC3 ADCK2 ALDOB ATP8B2 ATRX CA12 CACNB1 CASKIN2 CD247 CDHR1 COL11A1 COL4A3 COX7C CPA2 CPNE6 CPOX CREB1 DCAF8 DHFR DLD DNAH17 DYNLL1 EED EP300 FOXN1
FPGS FZD7 GAPDH GATA3 GYG2 HSPH1 ITCH KCNJ12 KEAP1 MTHFD2 NRP1 NRP2 PLSCR1 PRDX6 RAB27A SMC4 SPICE1 SYNRG TAPBPL TIMM9 TMEM161A TOMM70 WASF3 WASHC3 ZNF586
